# BMS-265246

Organism: Homo sapiens
Source: Enrichr library LINCS L1000 Chem Pert Consensus Sigs
Set type: genes differentially expressed after treatment with a drug or compound
Resource: https://maayanlab.cloud/sigcom-lincs/#/Download

Up-regulated or higher (246):
ACAA1, ACAT1, ACAT2, ACKR3, ACSF2, ACSL3, ACTA2, ADAMTS1, ADO, AIFM1, AKR1B10, AKR7A2, ANXA6, AQP1, AREG, ARHGAP29, ARHGEF3, ASB13, ASS1, B4GAT1, BAMBI, BEX1, BHLHE41, BPHL, CA12,
CALD1, CASP7, CCL20, CD1D, CDC42EP3, CDH1, CEMIP2, CHEK1, CLEC3B, CLPX, CLU, CNN1, COCH, COG2, COL4A6, COL9A2, COL9A3, COQ9, CPB1, CPS1, CPVL, CRABP1, CRIP1, CRY1, CRYBG1,
CSRP1, CTSV, CXCL14, CYP1B1, DACH1, DES, DHCR7, DHRS2, DLK1, DNAJC10, DNAJC12, DNAJC15, DPYSL2, ELK3, ELOVL6, EMX2, FADS1, FAM216A, FASTKD1, FBXL12, FBXL5, FGFR2, FHL1, FHL2, FLT3,
FNBP1, GALNT11, GALNT14, GAS1, GATA6, GCH1, GGT1, GLIPR1, GPC3, GPX7, GSTK1, GSTM3, GUCY1A1, HACD1, HDAC9, HEBP1, HES1, HSPB8, IDH1, IDH2, IDI1, IER5, IGF2BP3, IGFBP2, IL32,
ITPR1, JAG1, KCNJ16, KIF5C, KLHL23, KRCC1, KRT17, KRT18, KRT19, KRT7, KRT8, L1CAM, LAMA5, LAMB1, LCP1, LGALS3BP, LIMK2, LMO2, LPCAT1, LRIG1, LRP2, LYPD1, LYRM1, MATN2, MCM6,
MEF2C, MEIS1, MEOX1, MFAP4, MFAP5, MGP, MLH1, MMP7, MSLN, MSMO1, MT1F, MTERF3, MUC16, MXRA5, MYB, NCKAP1L, NEDD9, NETO2, NFE2L2, NFIB, NIPSNAP1, NNT, NPDC1, NPY1R, NSDHL,
OBSL1, OLFM1, OXA1L, P3H4, PAAF1, PALLD, PAN2, PBLD, PBX1, PCK2, PCOLCE, PCP4, PDLIM3, PDZK1, PDZRN3, PFKL, PHKB, PHYH, PLA2G2A, PLTP, PMS1, PODXL, PSMB8, PTDSS1, PTGER4,
PTP4A3, QDPR, QPRT, RBBP8, RBKS, RBP1, RCAN1, RFX5, RGS2, RPL39L, S100A4, SC5D, SCG5, SDC2, SDC4, SEL1L3, SEMA4C, SERPINE2, SFRP1, SH3BP5, SIDT2, SKP2, SLC22A5, SLC27A2, SLC2A10,
SLC2A6, SMAD3, SMARCD3, SNAPC5, SOCS2, SPATA20, SPINK2, SST, STAMBP, SYNM, TACSTD2, TAGLN, TBX2, TCEA2, TCIM, TCTN1, TESMIN, THBS3, THEMIS2, TIPARP, TLE1, TM4SF1, TMEM231, TMEM50B, TMEM97,
TMOD1, TMPRSS3, TNFAIP2, TNFRSF10B, TNFRSF21, TNFRSF25, TP53I3, TPD52, TPM1, TPM2, TRAPPC6A, TRIM14, TSKU, TUBB2B, TXNDC9, UBE3C, UCHL1, UXS1, VCAN, WDR12, ZBED2

Down-regulated or lower (242):
ADI1, AIM2, ALAS2, ALCAM, ALDH2, ANP32E, ANXA1, AP3S1, APOD, AQP3, ARG1, ARHGDIA, ARID1A, ARL6IP1, ASPM, ATP10B, ATP11B, ATP8A1, ATP9A, AUTS2, AVPI1, BCLAF1, BNIP3L, BPI, BTG1,
C1QA, C1QB, C2CD5, CA2, CAMP, CAPN1, CASC3, CAV1, CAV2, CCL4, CCNF, CD14, CD3E, CD55, CD59, CD8A, CDK14, CDKN2C, CEACAM1, CEACAM6, CEACAM8, CEMIP, CENPE, CENPF, CHAC1,
CHI3L1, CHP1, CLEC2B, CLEC7A, COPS7A, CPA3, CREB3L1, CREBBP, CREG1, CRISP3, CSGALNACT1, CTSK, CTSZ, CXCL8, CXCL9, CYP4F3, DCSTAMP, DDIT3, DEFA4, DENND1B, DEPTOR, DHRS3, DLGAP5, DNAJB2, DOCK9,
DPYD, DSC2, DUOX2, EGR1, EGR3, EIF5, ELANE, ELL2, EMP1, EPB41L2, EPS8, ERAP1, ETV1, FABP4, FAXDC2, FCGR3B, FOS, FOXO4, FTH1, GABPB1, GADD45B, GALC, GATAD2A, GBE1, GLRX,
GNAI1, GNLY, GPNMB, GPRC5A, GZMH, GZMK, HBD, HDGFL3, HMGA1, HNRNPA0, HNRNPL, HNRNPM, HSD17B2, IER2, IER3, IFRD2, IL33R, IRS2, ISOC1, ITGA6, ITM2A, JARID2, JUNB, KAT2B, KAT6B,
KCNK1, KIF11, KIF20A, KIF21B, KLRK1, LANCL2, LCK, LHFPL2, LMNB1, LMO3, LPAR6, LUM, LYZ, MAF, MAFF, MAOA, MARCKSL1, MAT2B, MBNL1, MED13, MET, MFAP3L, MKNK2, MMP3, MMP9,
MNDA, MS4A3, MTA1, MYO9A, NARF, NDC80, NELL2, NFAT5, NR1D2, NR4A2, NUDT4, OSBPL3, OTULINL, PAFAH1B1, PAM, PAPSS2, PDZD8, PHIP, PKIA, PLBD1, PLEK, PLIN2, PLK1, PLPP3, PLS1,
PPARG, PPBP, PPM1A, PRF1, PRKAR2B, PRKCA, PSG5, PTCH1, PTP4A2, PTTG1, RAB8A, RAD21, RAP2A, RAP2B, RASA1, RB1CC1, RGCC, RHOBTB3, ROBO1, RPRD2, RPS27L, RRAS2, RSRP1, RTN3, S100A12,
S100A9, S100P, SERINC5, SERPINB3, SERPINB4, SGK1, SHROOM2, SLC12A2, SLC35D1, SLC6A8, SMC4, SMURF2, SPRY2, SQSTM1, SREK1, SSBP3, STMN1, TCN1, TERF1, TESC, TFPI, TGFBI, TM6SF1, TMEM164, TMEM50A,
TOP2A, TPM4, TRMT5, TYROBP, UAP1, UBE2D3, UBE2S, UBR2, VAMP1, VAT1, VSNL1, WDTC1, XCL1, YES1, YKT6, ZFPM2, ZNF175
